Gene list: Bromhexine-1200 mg/kg in CMC-Rat-Liver-1d
Species: Rattus norvegicus
Database: Enrichr library DrugMatrix
Set type: genes differentially expressed in rat or human cells and tissues after a compound
Resource: https://ntp.niehs.nih.gov/drugmatrix/

Up-regulated or higher (318):
Sephs2, Nr1h3, Fam98a, Fam162a, Xylb, Uqcrh, C1qa, Fads2, Npc2, Glyatl2, Bola1, Inhbe, Psme1, RGD1561181, Mrpl30, Smpd1, Mau2, Cfap20, Slc22a7, Raly, Sult2a1, Arpin, Scarb1, Ncoa1, Pgam1,
Isca2, Mterf4, Gcgr, Ppcs, Dgcr6, Ddx24, Mpnd, Psma4, Osgin1, Sgta, Vdac3, Fbxw5, Cars1, Tgoln2, Rps17, Son, RGD1564906, Cops2, Itih4, Nptxr, Apoa5, Ntmt1, Nit1, Rfc1, Plec,
Cope, Os9, Ssr4, Ip6k1, Nupr1, Exosc4, Nomo1, Acp2, Pop5, Abcb6, F10, Jade1, Itih3, Lamp1, Faap24, Psmc2, Mif, Tmed9, Cyp7a1, Cabp1, Psmd4, Nr0b2, Eef2, Slc22a18, Pbld1,
Fetub, Ndufb7, Glod5, Psmc5, Psmb3, Ncaph2, Mmp14, Exosc5, Xpo7, Pgap2, Cyp1a1, Rps5, Stard10, RGD1309362, Hnrnpm, Ttc19, Ptpn21, Esd, Haao, Pccb, Edf1, Mecr, Hexa, Park7, Ccdc86,
Eif3g, Sts, Akap17a, Plin3, Timm8a1, Apoa1, Ndufs7, Glrx3, Cfl1, Mrpl28, Fibp, Eif3h, Ccs, Atp5mf, Tmem150a, Apoc1, Ftcd, Pecr, Rpl32, Immt, Psma6, Rps19, Itpa, Acads, Anapc5,
Macroh2a1, Cyp4f6, Ldha, Csad, Nlgn2, Retsat, Apoe, Rpl12, Tpt1, Cbs, Nop53, Eif4a1, Cox19, Yars1, Urod, Ap2m1, Emc10, Tst, Ctsl, Fabp1, Nme3, Rps11, Tmem214, Rps8, Dnpep,
Mrpl27, Psmb7, Aox1, Rtcb, Psmd2, Fuca1, Wbp1l, Pkp2, Acaa2, Rex1bd, Mpp1, Mtdh, Cuta, Dnajc15, Ldhal1, Mtarc2, Pemt, Crat, Pts, Mlycd, Dcxr, Pdlim1, Mmp2, Coq3, Acaa1b,
Pmpca, Cyp2c6, Alas1, Acadl, Atg12, Ephx2, Wdr12, Alad, Cpn1, Hspa8, Clta, Plcg1, Decr1, Rnaset2, Sat2, Amfr, Ca5a, Urah, Prdx2, Cisd3, Rrbp1, Pdrg1, Selenbp1, Agt, Acy1,
Stbd1, Ndufb10, Sars1, Rack1, Grhpr, Asb8, Abhd2, Rbis, Sdf4, Tcp1, Mrpl18, Samm50, Hp, Chchd3, Churc1, Dnlz, HSD3B, Psme4, Trak1, LOC364802, Nqo1, Cops4, Gstt3, Cdip1, Naxd,
Gsta2, C7h8orf82, Dynll2, Fth1, Tacr1, Mtrf1l, Plbd2, Abcb11, Fcgrt, Npepl1, Slc22a1, Tmem97, Abtb1, Timm10b, Spp2, Pxmp4, Akr7a3, C1qb, Fahd2a, Adsl, Nr1i2, Tpsb2, Rnase4, Fads1, Cops6,
Psma5, Man2c1, C5h1orf50, Copz1, Mogs, Use1, Pgk1, Prodh2, Popdc2, Sod1, Reep6, UGT1A6, Comtd1, Galnt2, Ndufa3, Nme2, Naxe, Gpat4, Asgr1, Pigr, Mrpl43, Gabarap, Gars1, Ddc, Psmd3,
Rps3a, Alkbh3, Timm13, Rsl1d1, Serpina10, Ncln, Ndufa5, Cyp1a2, Mpst, Akr1a1, Rps15, Plpp3, Irak1, Psmc4, Rpsa, Pgcka1, Mrpl11, Atp5po, Bag3, Rps6, As3mt, Tubb4b, Rbbp7, Mxd4, Kars1,
Map2k5, Cavin3, Pitpnb, Dyrk2, Pet100, Etfb, Rpl29, Jtb, Farp2, Stx5, Abat, Babam1, Psmb4, Tsku, Eef1g, Dph3, Aspg, Psmc1

Down-regulated or lower (282):
Dstn, Bsg, Vkorc1, Tmem50a, Banf1, Lamtor1, Pgap6, Pnp, Vegfa, Pah, Cdo1, Abhd8, Map4k3, Swi5, Spcs3, Napa, Sec11a, Btf3, Ugt2b15, Psmb9, Chst10, Msmo1, Serpina3m, Rnls, Dlc1,
Txndc12, Lamtor2, Manf, Txnip, Msrb1, Acly, Tmem256, Sub1, Tbca, Mtch2, Hao2, Dnase1l3, Idi1, Eif2s1, Fmc1, Ndfip1, Mrpl32, Fbp1, Slc19a2, Smim14, Tln2, Cyp2c22, Nipsnap1, Scp2, Fbxo9,
Cpb2, Dnaja2, Cmbl, Gc, LOC120101643, Maob, Pcbp1, Comt, LOC679725, Phb2, Pklr, Prkd3, Cyp3a18, Nedd4, A2m, Mag, C13h1orf115, LOC685548, Gckr, Akr1d1, Ibsp, Ypel3, Sult1e1, Orm1, Adtrp,
Insig2, Vmp1, Washc3, Apcs, Tmpo, Mgmt, Mrps18a, Acadm, Mal2, Mat2b, Tmem176a, Baat, Smad5, SULT1C1, Mrpl9, Cbr4, Mpc1, Hadhb, Cdh17, Aldh6a1, Wfdc2, Otc, Serpind1, Oas1k, Serpina3n,
Mgat4b, Sdhb, Dpyd, G6pc1, Atp5mc2, RT1-Da, Hmga2, Abi1, Eef1b2, Rmnd5a, Tm9sf2, Auh, Ndufb11, Ghdc, Akr1c14, Cp, Cdc50a, Gbe1, Gdi2, Usp5, Sert1, Hspe1, Aadat, Degs1, Uqcrc2,
Rps20, Katnbl1, Anapc11, Cdc42, Mgst1, Yipf1, Hadh, Nr1h4, Gamt, Lamp2, Mrpl53, Selenof, Asgr2, Copb2, Cxcl12, Prdx4, Selenop, Srd5a1, Nrep, Slco2b1, Tsc22d1, Mat1a, Ppa1, Fgb, Ppp1r3c,
Tfrc, Cth, Abca8a, Lcat, Tmem205, Tram1, Mrps5, Cycs, Cdh1, Prdx1, Khk, Plac8, Hacl1, Shmt2, Bckdhb, Fabp7, Rpl23, Upb1, Serping1, Acox2, Eif5, Ccl6, Cul3, Lrp1, Bkgd,
Slc40a1, Ece1, Cfi, Clpx, RGD1565157, Ei24, Pnrc1, Cyp2c11, Nap1l4, Gstm1, Gsta3, Tmbim6, Arf5, Pgrmc1, Uox, Avpr1a, Sult1a1, Rcl1, Ca3, Cisd1, Tspan12, Cmpk1, Vps29, Abcc6, Cd302, Pfdn1,
Dpys, Plg, Emc2, Txn1, Sc5d, Cmc1, RGD1565889, Gnpnat1, Stac3, Kgd4, Nfe2l2, Tagln2, Cyp2a2, Ube2b, Kdelr2, Nedd8, Nipsnap3a, Pabir1, Pck1, Araf, Pmvk, Cox7b, Ammecr1l, Hrg, Prph,
Fndc3a, Cib1, Cd74, Fasn, C18h18orf32, Cyp51, Gk, Nit2, Pfdn5, Amacr, Perp, Ndufb8, Serp1, Gda, Atp5pb, Dram2, Tmed2, Hprt1, Sar1b, Gnmt, Rida, Rab11a, Icam1, Cyp2e1, Ctsc,
Aldh3a2, C9, Acsl4, Kat2b, Dhtkd1, Cyb5a, Enpep, Slc10a1, Rpl39, Azgp1, G0s2, Tmed7, Tmem53, Mcee, Ttn, Sod2, Zfp36l1, Slc37a4, Gck, Pon1, Rarres2, Cops9, Lypla2, Asic3, Adh1c,
C4bpa, Sypl1, Aadac, Cstb, Marchf6, Atp5mc3
